finasteride-4300
Homo sapiens, Harmonizome dataset CMAP Signatures of Differentially Expressed Genes for Small Molecules

Set type: small molecule perturbation
Association: gene-small molecule associations by differential expression of gene following small molecule perturbation
Measurement: gene expression by microarray

Increased expression (99):
FBXO41, NEK9, ITPR2, ZNF589, EPM2A, ZNF280B, DYM, ASIC4, ANKLE2, ZNF235, RIMS2, SFTPB, CTNS, STMN1, PKNOX1, MOGAT2, TBX1, HSD17B3, MCHR1, FABP3, CTSS, CXCL9, HNF1B, DKFZP434C153, DZIP1,
DNAJB12, SLC16A6, MEAK7, LOC440895, EMILIN2, ZNF518A, KRTAP2-4, RAB6B, ERN2, RGS12, IRF4, ZNF343, SLC5A5, DNMT3A, C5AR1, ZIM2, SLC1A2, CT62, IL1RN, SLC9A7, MORN1, TACR1, SUGP1, RRP12, SRF,
ONECUT2, CDHR2, GGT1, CASQ2, MSH4, IL5RA, IL2, PTGER3, SFI1, SERPINI2, ARHGEF17, INA, SLC25A21, PPP1R14D, TBXT, PDE8B, ZNF614, TEAD1, CRYGD, TACC1, N4BP1, COL16A1, PKP3, RIMS3, CFAP74,
CD6, PLAC4, SYT2, RAB27B, PKP4, LAT2, GNG4, SLC11A1, RECQL5, OR1D2, KCNG1, MRNIP, TP53I11, PER2, H4C3, GNAQ, HAO1, N4BP2L1, SEMA3G, CDKL5, CAMK4, INO80D, MED18, TCL1A

Decreased expression (98):
- ADGRB2 (adhesion G protein-coupled receptor B2)
- SPINK2 (serine peptidase inhibitor Kazal type 2)
- LHPP (phospholysine phosphohistidine inorganic pyrophosphate phosphatase)
- TFAP4 (transcription factor AP-4)
- KCNB1 (potassium voltage-gated channel subfamily B member 1)
- TMEM53 (transmembrane protein 53)
- ITK (IL2 inducible T cell kinase)
- SCN1B (sodium voltage-gated channel beta subunit 1)
- B3GNT4 (UDP-GlcNAc:betaGal beta-1,3-N-acetylglucosaminyltransferase 4)
- CCDC106 (coiled-coil domain containing 106)
- RPAP1 (RNA polymerase II associated protein 1)
- MMP3 (matrix metallopeptidase 3)
- FBRS (fibrosin)
- ALOX12 (arachidonate 12-lipoxygenase, 12S type)
- ZIC3 (Zic family zinc finger 3)
- CBL (Cbl proto-oncogene)
- MYOZ3 (myozenin 3)
- CDH3 (cadherin 3)
- PLD3 (phospholipase D family member 3)
- TLN1 (talin 1)
- GBP2 (guanylate binding protein 2)
- SBNO2 (strawberry notch homolog 2)
- MICOS10P1 (MICOS10 pseudogene 1)
- CHRNA9 (cholinergic receptor nicotinic alpha 9 subunit)
- ISYNA1 (inositol-3-phosphate synthase 1)
- SPTBN2 (spectrin beta, non-erythrocytic 2)
- HYAL3 (hyaluronidase 3)
- TUBA4B (tubulin alpha 4b)
- H2BC11 (H2B clustered histone 11)
- CFAP45 (cilia and flagella associated protein 45)
- CD82 (CD82 molecule)
- ELP6 (elongator acetyltransferase complex subunit 6)
- WDR62 (WD repeat domain 62)
- PROX1 (prospero homeobox 1)
- CCDC7 (coiled-coil domain containing 7)
- LRRC15 (leucine rich repeat containing 15)
- TRPV6 (transient receptor potential cation channel subfamily V member 6)
- STAG3 (STAG3 cohesin complex component)
- POLL (DNA polymerase lambda)
- ALOX12P2 (arachidonate 12-lipoxygenase pseudogene 2)
- C11orf21 (chromosome 11 open reading frame 21)
- SSBP3 (single stranded DNA binding protein 3)
- GRM6 (glutamate metabotropic receptor 6)
- HOXA7 (homeobox A7)
- PDE6B (phosphodiesterase 6B)
- SMPD2 (sphingomyelin phosphodiesterase 2)
- OR2B6 (olfactory receptor family 2 subfamily B member 6)
- ARHGAP22 (Rho GTPase activating protein 22)
- PCDHA9 (protocadherin alpha 9)
- CDK3 (cyclin dependent kinase 3)
- ZYX (zyxin)
- SERGEF (secretion regulating guanine nucleotide exchange factor)
- NOL6 (nucleolar protein 6)
- ZFHX2 (zinc finger homeobox 2)
- PTPRU (protein tyrosine phosphatase receptor type U)
- MTNAP1 (mitochondrial nucleoid associated protein 1)
- PDPR (pyruvate dehydrogenase phosphatase regulatory subunit)
- CARM1 (coactivator associated arginine methyltransferase 1)
- EEF1A2 (eukaryotic translation elongation factor 1 alpha 2)
- ODAD2 (outer dynein arm docking complex subunit 2)
- LSM14B (LSM family member 14B)
- CAPN15 (calpain 15)
- OR3A3 (olfactory receptor family 3 subfamily A member 3)
- CD79B (CD79b molecule)
- CXCL3 (C-X-C motif chemokine ligand 3)
- ARHGEF38 (Rho guanine nucleotide exchange factor 38)
- H1-0 (H1.0 linker histone)
- CCNO (cyclin O)
- MAS1 (MAS1 proto-oncogene, G protein-coupled receptor)
- ABCA8 (ATP binding cassette subfamily A member 8)
- EVPL (envoplakin)
- HOXC13 (homeobox C13)
- MAGEB2 (MAGE family member B2)
- SERPINB2 (serpin family B member 2)
- ETV7 (ETS variant transcription factor 7)
- KIAA0319L (KIAA0319 like)
- CFAP69 (cilia and flagella associated protein 69)
- CBX8 (chromobox 8)
- GALK1 (galactokinase 1)
- APOL6 (apolipoprotein L6)
- ZNF747 (zinc finger protein 747)
- EFNB1 (ephrin B1)
- DBNDD1 (dysbindin domain containing 1)
- WFDC2 (WAP four-disulfide core domain 2)
- ZNF573 (zinc finger protein 573)
- KDM8 (lysine demethylase 8 (putative))
- MXRA8 (matrix remodeling associated 8)
- CRY2 (cryptochrome circadian regulator 2)
- FBXO31 (F-box protein 31)
- CRMP1 (collapsin response mediator protein 1)
- WNT10B (Wnt family member 10B)
- NOTCH4 (notch receptor 4)
- TSNAXIP1 (translin associated factor X interacting protein 1)
- FGF23 (fibroblast growth factor 23)
- OR7E47P (olfactory receptor family 7 subfamily E member 47 pseudogene)
- BATF3 (basic leucine zipper ATF-like transcription factor 3)
- ANKRD13C-DT (ANKRD13C divergent transcript)
- NGF (nerve growth factor)
